# Adipocyte Derived Days Injury GSE126514 4

Organism: Mus musculus
Source: Enrichr library RNAseq Automatic GEO Signatures Mouse
Set type: genes differentially expressed between conditions of a GEO RNA-seq study

Up-regulated or higher (250):
2210408I21Rik, 6030458C11Rik, A530064D06RIK, Abcb7, Abcg3, Acadm, Acsl1, Acta2, Adap2, Adgre1, Adss1, Agtpbp1, Ajuba, Akt1s1, Angptl1, Ap1b1, Apoe, Aqp1, Aqp2, Arg1, Arhgap30, Arhgap9, Arhgef40, Arid4b, Aspm,
Atp2b4, AW822252, Bahcc1, Bcor, Btbd3, C1qa, C1qb, C1qc, C1qtnf3, C3ar1, Camta2, Capg, Ccl6, Ccl9, Ccn2, Ccr1, Ccrl2, Cd14, Cd244a, Cd44, Cd68, Cd83, Cd9, Cep128, Cfap69,
Cfp, Chpt1, Cilp, Clec4d, Clec4e, Clec7a, Cnn2, Col5a3, Col6a3, Coro1a, Cpxm2, Crip2, Csf2ra, Cspg4, Csrp1, Ctsc, Ctsd, Ctss, Ctu2, Cxcl14, Dgat1, Dpysl2, Dusp5, Eif2b3, Epha3,
Ezr, F11r, F3, Fabp5, Farp1, Fbln7, Fcer1g, Fcgr3, Fcrlb, Fermt3, Fes, Fgd6, Fgf16, Fktn, Gab2, Gadd45b, Gale, Garre1, Gask1b, Gatad2b, Gdf10, Gfra1, Gjb5, Glp1r, Gpatch2,
Gpr65, Hmcn2, Idua, Il1b, Irf2bpl, Isoc1, Itgb2, Itgb3, Itih2, Jaml, Kcnn4, Khsrp, Klf11, Klrg2, Kremen1, Lama3, Laptm4b, Laptm5, Lgals1, Lgals3, Lman2l, Lrrc15, Ltbp4, Ly86, Lyz2,
Mafb, Map3k2, Marcksl1, Matn2, Mcat, Med25, Mettl14, Mgp, Mlst8, Mon1b, Mpzl3, Mras, Mroh1, Ms4a6b, Ms4a6c, Ms4a6d, Ms4a7, Msr1, Mtmr3, Mtr, Myo1f, Myoc, N4bp3, Nfib, Nhlrc1,
Nhsl3, Niban2, Ninj1, Npffr1, Nr2c1, Nr4a2, Nsmce3, Ntn4, Nxpe5, Osbpl3, Pacc1, Paip1, Palld, Pals1, Pars2, Pask, Pcdhgb1, Pcdhgb4, Pecam1, Pf4, Phlda3, Pira2, Pla2g7, Pld4, Plek,
Plin2, Pltp, Ppil2, Ppp1r16b, Ppp4r4, Ptn, Rab11fip5, Rab43, Rap2c, Rasal2, Rbp1, Pan2, Reps1, Rilp, RP23-296K6.1, Runx1t1, S100a4, Samtor, Sart3, Cd36, Scarf1, Selplg, Sgo2a, Spp1, Sh3bgrl3,
Ska3, Slamf9, Slc18b1, Slc37a2, Slc40a1, Slc43a2, Slc7a7, Slfn2, Slfn4, Slit2, Snx25, Snx33, Spon2, Ssc5d, Stau1, Stk17b, Stk38l, Tab2, Tank, Tasl2, Tbc1d5, Tes, Tgfb1, Thbs4, Tjp1,
Tln1, Tmem68, Tnf, Tnfaip8, Tnmd, Tom1, Tpd52, Tpm1, Traf1, Trak1, Trem2, Ttll4, Tyrobp, Ubxn11, Ucp2, Uimc1, Ulbp1, Vars2, Vegfc, Vps18, Vps37b, Wnt10b, Zdhhc15, Zmiz2, Zscan20

Down-regulated or lower (250):
1700066M21Rik, Aacs, Abca5, Abcd2, Acadsb, Ackr2, Ackr3, Acsl4, Adamts5, Adgrd1, Adm, Aff2, Agxt, Ahr, AI314180, Ak4, Aldh1a1, Ampd3, Amy1, Angel2, Ano3, Ano8, Apaf1, Arhgap24, Atp8b1,
Bbs9, Blmh, Brca1, Brwd1, C1ra, C1s1, C2, C3, C4b, Calcrl, Caprin1, Ccdc14, Ccl11, Ccl7, Cd200, Cd34, Cfb, Chl1, Ckap5, Clec3b, Cmah, Creb5, Ctla2a, Ctps1, Ctr9,
Cxcl10, Cxcl13, Cyld, Cyp1b1, Dclre1b, Dcn, Dcun1d3, Ddc, Ddr2, Dennd5b, Dhx57, Dkc1, Dnajc13, Dpep1, Dpy19l1, Dpy19l3, Dram1, E2f7, Ebf2, Lbp, Emb, Epm2aip1, Esr1, Eya4, Fbln1,
Fgf2, Fhip1b, Flrt2, Ftsj3, Galnt16, Ganc, Gfpt2, Glt8d2, Gm10273, Gm13835, Gm15280, Gm28036, Gm9794, Gng12, Gnl3l, Gpd1, Gpr68, Gsn, Gstm2, Gtf3c2, Hapln4, Has1, Has2, Heg1, Hp,
Hsd11b1, Hsd17b7, Htt, Ide, Ifi203, Ifi211, Igf1r, Igfbp3, Il11ra1, Il1r2, Il1rap, Il33, Il6, Il6st, Incenp, Ireb2, Itih5, Jcad, Kdm4b, Kif5b, Lama4, Lats2, Lgi4, Lig4, Lmbr1,
Lrrc41, Ltbp1, Luc7l, Luzp1, Ly6a, Magi3, Mcph1, Mgll, Mmp2, Mmp3, Mr1, Ms4a4d, mt-Co1, Myo9a, Nat8f3, Nav3, Nbea, Nid1, Nrde2, Ntrk2, Nup205, Ogn, Olfml1, Parm1, Patj,
Pcdh20, Pcolce2, Pde11a, Pdgfd, Pdha1, Pex11a, Phf3, Pi16, Pigm, Pkn2, Pla1a, Plac8, Plat, Plpp3, Plscr2, Pole, Pou2f1, Ppif, Ppp2r2b, Prg4, Prkd3, Procr, Prrg3, Ptch2, Ptx3,
Rab11fip4, Rarres2, Rasl12, Rbms3, Rc3h2, Reck, Rnd1, Rnf8, RP24-560O24.2, Rps27a-ps2, Rsbn1l, Rtcb, Rtel1, Saa1, Saa3, Scara3, Scara5, Scn7a, Sec22b, Sel1l3, Selenop, Sema3c, Serpina3c, Serpina3n, Serpinb2,
Serping1, Slc10a6, Slc20a2, Slc36a4, Slc39a14, Slc39a6, Slc44a1, Rft1, Slfn5, Slfn9, Smpd3, Sned1, Sp7, Spidr, Spon1, Spry1, Spsb1, Srbd1, Steap2, Steap4, Syk, Tbc1d14, Tbck, Tek, Terf2ip,
Tex2, Tgfbr1, Timp1, Tmem176b, Tmprss6, Tnfaip8l3, Tnks, Trip12, Trmt6, Trpm7, Uap1, Ugdh, Ugt1a1, Usp46, Utp15, Vegfd, Wdr11, Xpnpep2, Xrcc5, Zbtb20, Zfp346, Zfp37, Zfp790, Zup1, Zyg11b

Study: GSE126514
